Gene list: Intersectional Gsk3B Mpfc Emotional GSE139564 1
Species: Mus musculus
Database: Enrichr library RNAseq Automatic GEO Signatures Mouse
Study: GSE139564
Set type: genes differentially expressed between conditions of a GEO RNA-seq study

Up-regulated or higher (250):
1810049J17Rik, 2310061I04Rik, A330017A19Rik, A930011G23Rik, Abhd8, Abtb1, AC152063.15, Aim2, Akna, Ammecr1l, Anapc11, Ark2c, Armc6, Arpc4, Arxes1, Atf1, Atp5mc1, Atp5mc2, Atp5mc3, Atp5mg, Atp6v1g1, AW822252, B9d2, Bax, Bicdl1,
Bola3, Bop1, C4b, CAAA01147332.1, Calb1, Cbln2, Ccdc107, Ccdc85b, Ccne1, Ccnk, Cebpa, Cebpb, Cirbp, Coq8b, Cox5b, Cox7a2, Creb5, Dbp, Ddc, Dhps, Dip2a, Dlx6, Dnajb6, Dnal4, Dot1l,
Dus4l, Dusp14, Dynll1, Egr4, Ehbp1l1, Eid2b, Eif1ad, Eif3m, Eno1, Ephb6, Eprs1, Fau, Ferry3, Fth1, Fyb1, Gm11331, Gm12895, Gm12896, GM15662, Gm19932, Gm20438, Gm26596, Gm28035, Gm29609, Gm3636,
Gm42715, Gm5380, Gm5884, Gm6611, Gpr153, Gpr171, Gprasp2, Grip2, Grpel2, Gsk3b, Gstp1, H2-D1, H2-K1, H2-Q4, H2bc8, H3c13, H4c17, H4c3, H4c8, Herpud1, Hoxc9, Hsbp1, Hsd17b8, Ier3ip1, Igfbp6,
Igha, Ighg2b, Ighg2c, Ighm, Ighv1-55, Igkc, Inpp5k, Irf7, Jchain, Jpt1, Jund, Klf13, L3mbtl1, Lamtor3, Lamtor4, Lars2, Leprotl1, Lgals3bp, Limd2, Lime1, Lpar5, Lpcat2, Lrrc17, Lrrn2, Lxn,
Maf1, Maml1, Map1lc3a, Med10, Med30, Mia2, Mier2, Mif, Mlph, Mog, Mrpl23, Mrps18a, mt-Co3, Mt3, Naxd, Ndufa1, Ndufa11, Ndufa6, Ndufb6, Neurod1, Nhlrc2, Nkiras1, Nme5, Nop10, Npdc1,
Npy, Numbl, Nup54, Oaz1, Oca2, Pafah1b3, Pamr1, Pdcd5, Pdcd6, Pdcl3, Per1, Pgls, Phlda3, Pml, Pop7, Porcn, Pramel33, Prdm15, Cap1, Psmb5, Ptpn1, Pwwp4b, Pxdn, Pycr1, Rabac1,
Ramac, Rcc1l, Rhbdl1, RP23-402O17.1, RP24-156K15.2, Rpl10-ps3, Rpl10a, Rpl11, Rpl27, Rpl28, Rpl29, Rpl37, Rpl37a, Rpp25l, Rps12-ps3, Rps20, Rps23, Rps23rg1, Rps6, Rrad, Rrp9, Rtn4rl2, Runx2, Ryr1, S1pr3,
Sall3, Serpina10, Serpina3f, Sf3a2, Dda1, Slc25a5, Slc30a3, Slc38a3, Slc51a, Slc60a2c, Snrpb, Spcs1, Ss18l2, Ssu2, Stambp-ps1, Sub1, Sumo2, Szt2, Tgtp2, Timm8a1, Tle3, Tmem134, Tmem145, Tmem151a, Tmem258,
Tmem38b, Tmem79, Tmpo, Tnnc1, Tomm7, Tpm4, Trabd, Trpm8, Tsen34, Tshz3, Ttc9b, Tymp, Tysnd1, Ubald2, Ubb, Vgll4, Vma12, Vmn1r65, Ywhaz, Zc3h7b, Zdhhc19, Zfp428, Zfp772, Zfp97, Zfpm1

Down-regulated or lower (250):
Zfr, Ppp3cb, Gpm6a, Ipo8, Cygb, Mns1, Vps13a, Ddx10, Gm8355, Faim, Opa1, Frrs1l, Kcnt2, Llph-ps2, Ccar1, Slc25a33, Gm4459, Rp9, Tmem70, Igbp1, Syne2, Dcaf6, Dnajc2, Lamtor3l, Neurod6,
Ezh2, Gm4202, Cadps, Cfap276, mt-Cytb, Gm10566, Bms1, Tmem64, Rps27, Bpgm, Dpp10, Canx, Bcam, Gm13835, Thoc1, Zfp960, Gm11223, mt-Atp6, Tcp1, Med31, Chml, Apln, Smap1, Gm5641, Rpl26,
Pds5b, Dnajc8, Scn4b, Gm10052, 9330132A10Rik, Sh3rf2, Fut9, Arl2bp, Gabra2, Glmp, Ankrd12, Lynx1, Gm9762, Syt2, Lypd6, Smim13, Myo9a, Ralgapb, Plag1, Efnb2, Pank3, Xxylt1, Mrps11, Daam1, Bod1l,
Septin7, Poli, Wdr31, Vps54, Akain1, Tfrc, Rfc5, Cntn3, Azin1, Ipcef1, Ipp, Gtf2f2, Cby1, Zfx, Drc8, Fam81a, Gm28043, Sema3e, Bnip3, Gm2810, Erbb4, Rpl37rt, Poll, Ppp1ccb, Nudt4,
Scn9a, Pvalb, Tgoln1, Ndufb4c, Chd3, Arhgap5, Fip1l1, Ncam2, Cmpk1, Ndrg1, Lgi2, Cstf2, Ncoa7, Ccnh, Derl2, Csk, Slc39a10, Rabl6, Fam76a, 2510009E07Rik, Noazfp, Gm45062, Zfp442, Asah2, Gpr176,
Eif5a2, Lpgat1, Gpr85, Gm10221, Omg, Kcnab3, Idh3g, Arap2, Nek7, Atp2b1, Ola1, Cdadc1, Tsga10, Ccdc88a, Tcaf1, Ufl1, Hmgcs1, Gm2223, Eapp, Gsr, Rnf11, Tbc1d12, Cacng2, Mtrnr2l7, Ktn1,
Rpl31-ps8, Dnph1, Mgat5, Pdcd5-ps, Psma4, Hsp90aa1, Gm4889, Tuba1c, Gm6505, Calr, Tm7sf3, mt-Nd5, Cnot7, Gpbp1l1, Msi2, Robo2, Nlrp2, Ahcyl1, Arl4c, Prkcb, Ppp1r13b, Fam177a, Slc35f1, Rps6-ps4, Paqr9,
Cct5, Ssb, Rab3c, Rpl10a-ps1, Cenpe, Spata31f1a, Gba1, Kif5b, Pnrc2, Zdhhc2, Arl5a, GM20721, Nrip3, Acvr1c, Tafa1, Gm9843, Ano3, Psip1, Hpf1, Galntl6, Ttc3, Adora2a, Map2, Sfpq, Esf1,
Map4, Ndnf, Mpv17l, Magt1, Lin7a, Ptprg, Fanci, Rpl10, Ebag9, Syncrip, Ptpn4, Gm28437, Set, Galnt13, Ogfrl1, Kpna4, Tmem126b, Ccdc112, Ube3a, 4930453N24Rik, Rnaseh2c, Pkn2, Scn1a, B3galt1, Chrna5,
Rpl28-ps1, mt-Nd1, Gabra3, Sms, Uhmk1, Gm10123, Oplah, Ca2, Hspa9, Haus6, G2e3, Gm38393, Agps, Nucks1, Kras, Slmap, Ap4b1, Ilf2, Ercc6l2, Mef2c, Rsl1d1, mt-Nd6, Serpini1, Gm13772, Vwc2l
